Organism: Homo sapiens
Source: Enrichr library LINCS L1000 Chem Pert
Set type: genes differentially expressed after treatment with a drug or compound
Resource: https://clue.io/

Up-regulated or higher (43):
- PTPN22 (protein tyrosine phosphatase non-receptor type 22)
- CDK10 (cyclin dependent kinase 10)
- ZKSCAN4 (zinc finger with KRAB and SCAN domains 4)
- NKAPD1 (NKAP domain containing 1)
- GZMK (granzyme K)
- CDC14A (cell division cycle 14A)
- CYP1A2 (cytochrome P450 family 1 subfamily A member 2)
- BCKDHB (branched chain keto acid dehydrogenase E1 subunit beta)
- LIG3 (DNA ligase 3)
- IFNGR1 (interferon gamma receptor 1)
- TG (thyroglobulin)
- IFI44L (interferon induced protein 44 like)
- ANGPT2 (angiopoietin 2)
- PTBP2 (polypyrimidine tract binding protein 2)
- IER3IP1 (immediate early response 3 interacting protein 1)
- JUN (Jun proto-oncogene, AP-1 transcription factor subunit)
- APAF1 (apoptotic peptidase activating factor 1)
- CPNE6 (copine 6)
- ACTG1 (actin gamma 1)
- SHTN1 (shootin 1)
- ACKR4 (atypical chemokine receptor 4)
- TCF12 (transcription factor 12)
- HSPA1L (heat shock protein family A (Hsp70) member 1 like)
- BBIP1 (BBSome interacting protein 1)
- DMWD (DM1 locus, WD repeat containing)
- ADAMTS8 (ADAM metallopeptidase with thrombospondin type 1 motif 8)
- HNRNPA3 (heterogeneous nuclear ribonucleoprotein A3)
- ERG (ETS transcription factor ERG)
- CCL4 (C-C motif chemokine ligand 4)
- ANK3 (ankyrin 3)
- ELK1 (ETS transcription factor ELK1)
- CAPN9 (calpain 9)
- CAPN6 (calpain 6)
- IL22RA1 (interleukin 22 receptor subunit alpha 1)
- APOBEC3A (apolipoprotein B mRNA editing enzyme catalytic subunit 3A)
- DOCK6 (dedicator of cytokinesis 6)
- HUS1 (HUS1 checkpoint clamp component)
- TM4SF1 (transmembrane 4 L six family member 1)
- NOTCH2 (notch receptor 2)
- F3 (coagulation factor III, tissue factor)
- ATP6V0A1 (ATPase H+ transporting V0 subunit a1)
- ECEL1 (endothelin converting enzyme like 1)
- ATF7IP (activating transcription factor 7 interacting protein)

Down-regulated or lower (152):
TCERG1, EGFR, FUT3, NNT, DOC2B, CCN2, AOAH, ANK1, ABCA6, EML3, GNPDA1, HSD17B11, BTG3, DCTD, PPIL2, SPAG7, SMNDC1, AKAP13, MAP2K5, CASP3, STAT5B, ARID3B, PLSCR3, CYP4A11, RAC2,
ATXN7L1, SLC30A3, ENTREP3, ZWINT, FAM149B1, CYP3A43, HDGFL3, GNA12, GUCA1A, ZNF586, NUSAP1, CD4, GJB1, GRB10, PPAT, COL9A2, STAT3, CCR9, CTSD, JMJD6, KIF14, EIF4A1, DICER1, DPYSL3, GYS1,
AMACR, CACNA1I, ABCD2, DCPS, CA4, HDAC6, IQGAP1, P4HTM, ARL4D, PSMC6, ANPEP, AMDHD2, NMT1, AURKA, TWF2, EED, CTRL, TP53BP1, MELK, ZSCAN5A, FDFT1, SESN1, ICAM3, AQP1, EXOC3,
EVL, PTK2B, HFE, DAXX, EEF1E1, ICAM1, LAP3, PLCB3, ARPC2, COL8A1, ABCF2, ARIH2, ACTB, DCAF8, ARSD, JADE2, CYP27B1, HAND2, ACADL, HSPH1, BHLHE40, ZSWIM1, PLXNA1, SH3BP5, CCL5,
ARHGAP25, AUP1, CCDC40, ALX3, COPZ2, CTF1, TSR3, PSMD2, AICDA, LRRC15, FOXC2, COL19A1, SOX11, CHD3, OXA1L, CCR2, AASS, DMAC2L, PSMD10, HS3ST1, KAT6A, FKSG49, APPBP2, CLN3, AK2,
CARMIL1, ELAC1, LPGAT1, DBI, ELF5, SKIC2, MAN2B1, LHX1, DHRS2, DDX4, ESR1, RGS10, GOLGA2, COL10A1, TMCO1, PSPH, NOS3, JPT2, GRIK1, ANGPTL2, SLC25A14, SORBS3, CYLD, RECK, SGCB,
HHEX, MNAT1

Gene list: CPC017 HT29 6H-er 27319 maleate-10.0
